Organism: Homo sapiens
Source: Harmonizome dataset Tahoe Therapeutics Tahoe 100M Perturbation Atlas
Set type: drug perturbation
Association: gene-drug perturbation associations by differential expression of gene following drug perturbation
Measurement: gene expression by RNA-seq

Increased expression (100):
PDE4D FN1 PLOD2 NKD1 ZEB1 GBE1 HSP90AA1 ROBO2 IMMP2L CD44 ASCC3 LIMCH1 FNDC3B EGFR FMN1 MACF1 ROBO1 EHBP1 KIF5B NPM1 DIAPH2 COPB1 HLA-B RERE IGF2BP2
SLIT2 GLS2 MAGI3 NAMPT SERPINE2 HNRNPA2B1 CDH13 DDX1 PALM2AKAP2 HSP90AB1 SMURF1 B2M SPARC MCTP1 ENO1 MAGI2 LSM14A NLGN1 RAD51B PDE10A TRIO CANX AK1 HSPH1 ATP13A3
BRIP1 USP25 TXNRD1 IGF2 EEF2 JMJD1C RBFOX2 SEMA3A LIMS1 ZNF638 FLNB RIGI OSBPL8 PEAK1 ZSWIM6 HIVEP2 SIPA1L1 HMGA2 USP33 RSAD2 EFNA5 IGF2BP3 NRG3 USP9X ZBTB20
TNS3 UBE3C SCFD1 VTI1A CMSS1 SPTBN1 EIF4G2 CEMIP2 SDCBP NAP1L1 RLF STAT3 DST TUSC3 TBC1D5 SERINC5 ERC2 BBX HNRNPU MMAB SNTB1 INHBA CLIC4 PDLIM5 ISG15

Decreased expression (100):
GAPDH TMSB10 SAMD4A ERO1A ANXA2 MYO1E NDRG1 NCOA3 LRRFIP1 KRT17 BACE2 LAMC2 S100A10 F3 RAB11FIP1 FTL SEMA3C SVIL BAIAP2L1 VMP1 ATP2C2 RPL23 ERRFI1 LOC112694756 ITGA2
YWHAB ATOSA HELZ MSI2 PKM P4HA1 AREG HNRNPD TNFRSF10B USP53 TPR FGFR2 ASH1L YWHAZ LMO7 NPC1 SRRM2 IGF1R INPP4B HMGCS1 RPL35A FBXL20 ERN1 VIM MYO6
PARD3 LAMB3 C1GALT1 TEAD1 RBM39 GOLGA4 FTH1 ARHGAP21 VAPA WASF2 PTPN12 RAB1A BTG1 RORA CALU RICTOR KLF6 ACTG1 CALM2 ITGB1 DIAPH1 TOP1 GPCPD1 TSC22D2 WDR45B
JUP ANXA1 ACBD3 ANXA11 BTRC UFM1 NEDD4L TCF7L2 CPEB4 SNX9 CYTH1 TMEM41B CTNNB1 PPP2R2A ARF1 ELF3 AGFG1 TBC1D8 POTEF RASA2 UBE2B S100A6 CA12 SERPINE1 MYOF

Gene list: Busulfan_NCI-H2122
Busulfan perturbation in NCI-H2122 cell line (Tahoe Therapeutics)
